CPC006 RMUGS 6H-manumycin a-10.0
Homo sapiens, Enrichr library LINCS L1000 Chem Pert

Set type: genes differentially expressed after treatment with a drug or compound
Resource: https://clue.io/

Up-regulated or higher (56):
AASS, ADH5, ALDOB, AMT, AMZ2, ANKRD10, ANXA11, AP2S1, APOOL, ARHGEF3, BSPRY, C11orf71, C2CD5, C2orf68, C6orf62, CACTIN, CCL19, CCL25, CD4, CENPC, CEP290, DEXI, DICER1, EDA, EML3,
ERLIN1, FN1, FNBP1, GOLGB1, HFE, HSP90B1, HSPH1, IGHM, INVS, KCNJ5, LAGE3, LOXL1, NR0B1, NR0B2, NREP, NTRK2, PAK4, PHGDH, PMP22, POLE2, PTK2B, RAC2, RITA1, RNF34, SH3BP5,
SMC1A, SYNGR3, UBE2C, UBE3B, UBQLN2, ZNF586

Down-regulated or lower (38):
- ACO2 (aconitase 2)
- ANK1 (ankyrin 1)
- BEX4 (brain expressed X-linked 4)
- CALU (calumenin)
- CAPG (capping actin protein, gelsolin like)
- CCNC (cyclin C)
- CD63 (CD63 molecule)
- CNPY2 (canopy FGF signaling regulator 2)
- CTDSP2 (CTD small phosphatase 2)
- CYP2A7 (cytochrome P450 family 2 subfamily A member 7)
- DCTD (dCMP deaminase)
- DOCK9 (dedicator of cytokinesis 9)
- EFCAB11 (EF-hand calcium binding domain 11)
- EID1 (EP300 interacting inhibitor of differentiation 1)
- ENDOU (endonuclease, poly(U) specific)
- EPAS1 (endothelial PAS domain protein 1)
- EYA2 (EYA transcriptional coactivator and phosphatase 2)
- FZD7 (frizzled class receptor 7)
- HNRNPH2 (heterogeneous nuclear ribonucleoprotein H2)
- HTR2C (5-hydroxytryptamine receptor 2C)
- IFT122 (intraflagellar transport 122)
- KAZN (kazrin, periplakin interacting protein)
- L1CAM (L1 cell adhesion molecule)
- MPZL1 (myelin protein zero like 1)
- MYDGF (myeloid derived growth factor)
- NOX4 (NADPH oxidase 4)
- PBX1 (PBX homeobox 1)
- PHC1 (polyhomeotic homolog 1)
- PMEPA1 (prostate transmembrane protein, androgen induced 1)
- PREPL (prolyl endopeptidase like)
- RABEPK (Rab9 effector protein with kelch motifs)
- RNF19A (ring finger protein 19A, RBR E3 ubiquitin protein ligase)
- RNPS1 (RNA binding protein with serine rich domain 1)
- TOR1AIP1 (torsin 1A interacting protein 1)
- TRAM2 (translocation associated membrane protein 2)
- ZNF821 (zinc finger protein 821)
- ZNF83 (zinc finger protein 83)
- ZNF862 (zinc finger protein 862)
